LY-2584702 (tosylate salt)_LoVo
Homo sapiens, Harmonizome dataset Tahoe Therapeutics Tahoe 100M Perturbation Atlas

LY-2584702 (tosylate salt) perturbation in LoVo cell line (Tahoe Therapeutics)

Set type: drug perturbation
Association: gene-drug perturbation associations by differential expression of gene following drug perturbation
Measurement: gene expression by RNA-seq

Increased expression (100):
- LMO7 (LIM domain 7)
- CD55 (CD55 molecule (Cromer blood group))
- EEF1A1 (eukaryotic translation elongation factor 1 alpha 1)
- ITPRID2 (ITPR interacting domain containing 2)
- DSPP (dentin sialophosphoprotein)
- MYO1E (myosin IE)
- ARIH1 (ariadne RBR E3 ubiquitin protein ligase 1)
- ZSWIM6 (zinc finger SWIM-type containing 6)
- EZR (ezrin)
- RPS12 (ribosomal protein S12)
- MYO5B (myosin VB)
- HSPA8 (heat shock protein family A (Hsp70) member 8)
- LDHA (lactate dehydrogenase A)
- GPRC5A (G protein-coupled receptor class C group 5 member A)
- ANXA2 (annexin A2)
- ESYT2 (extended synaptotagmin 2)
- ITGA2 (integrin subunit alpha 2)
- F3 (coagulation factor III, tissue factor)
- HSP90AA1 (heat shock protein 90 alpha family class A member 1)
- CTBP2 (C-terminal binding protein 2)
- INTS6 (integrator complex subunit 6)
- EIF4A2 (eukaryotic translation initiation factor 4A2)
- TJP1 (tight junction protein 1)
- MPRIP (myosin phosphatase Rho interacting protein)
- OXSR1 (oxidative stress responsive kinase 1)
- CATSPERB (catsper channel auxiliary subunit beta)
- MYH9 (myosin heavy chain 9)
- NAB1 (NGFI-A binding protein 1)
- UBC (ubiquitin C)
- GAPDH (glyceraldehyde-3-phosphate dehydrogenase)
- RPL3 (ribosomal protein L3)
- BRD2 (bromodomain containing 2)
- PKM (pyruvate kinase M1/2)
- ASPH (aspartate beta-hydroxylase)
- FRMD5 (FERM domain containing 5)
- CEACAM5 (CEA cell adhesion molecule 5)
- LRRC23 (leucine rich repeat containing 23)
- DNAJA1 (DnaJ heat shock protein family (Hsp40) member A1)
- EXT1 (exostosin glycosyltransferase 1)
- PTPRB (protein tyrosine phosphatase receptor type B)
- MYH14 (myosin heavy chain 14)
- PPP3CA (protein phosphatase 3 catalytic subunit alpha)
- HNRNPA2B1 (heterogeneous nuclear ribonucleoprotein A2/B1)
- SLTM (SAFB like transcription modulator)
- KRT18 (keratin 18)
- NDRG1 (N-myc downstream regulated 1)
- ERO1A (endoplasmic reticulum oxidoreductase 1 alpha)
- SQSTM1 (sequestosome 1)
- SLC2A13 (solute carrier family 2 member 13)
- SPTAN1 (spectrin alpha, non-erythrocytic 1)
- FAT1 (FAT atypical cadherin 1)
- PDZD8 (PDZ domain containing 8)
- AKAP13 (A-kinase anchoring protein 13)
- PHLDA1 (pleckstrin homology like domain family A member 1)
- RPS17 (ribosomal protein S17)
- RIMKLB (ribosomal modification protein rimK like family member B)
- PPP1R15A (protein phosphatase 1 regulatory subunit 15A)
- MCL1 (MCL1 apoptosis regulator, BCL2 family member)
- TXNIP (thioredoxin interacting protein)
- IL1RAPL1 (interleukin 1 receptor accessory protein like 1)
- MACF1 (microtubule actin crosslinking factor 1)
- KRT8 (keratin 8)
- KLF5 (KLF transcription factor 5)
- MUC13 (mucin 13, cell surface associated)
- SLC38A2 (solute carrier family 38 member 2)
- RPL7 (ribosomal protein L7)
- SRRM2 (serine/arginine repetitive matrix 2)
- LOC105378220
- FNDC3B (fibronectin type III domain containing 3B)
- CLIC5 (CLIC family member 5)
- ERRFI1 (ERBB receptor feedback inhibitor 1)
- EIF2AK2 (eukaryotic translation initiation factor 2 alpha kinase 2)
- PDLIM5 (PDZ and LIM domain 5)
- EIF4G2 (eukaryotic translation initiation factor 4 gamma 2)
- LRRFIP1 (LRR binding FLII interacting protein 1)
- HIVEP2 (HIVEP zinc finger 2)
- PPARD (peroxisome proliferator activated receptor delta)
- SLC6A20 (solute carrier family 6 member 20)
- ARRDC3 (arrestin domain containing 3)
- EMP1 (epithelial membrane protein 1)
- RABGEF1 (RAB guanine nucleotide exchange factor 1)
- DYNC1H1 (dynein cytoplasmic 1 heavy chain 1)
- DSG2 (desmoglein 2)
- VMP1 (vacuole membrane protein 1)
- SND1 (staphylococcal nuclease and tudor domain containing 1)
- PGK1 (phosphoglycerate kinase 1)
- UBE2H (ubiquitin conjugating enzyme E2 H)
- HUWE1 (HECT, UBA and WWE domain containing E3 ubiquitin protein ligase 1)
- MYL6 (myosin light chain 6)
- CRIM1 (cysteine rich transmembrane BMP regulator 1)
- LPP (LIM domain containing preferred translocation partner in lipoma)
- CTNNA1 (catenin alpha 1)
- EFNB2 (ephrin B2)
- GOLGB1 (golgin B1)
- RREB1 (ras responsive element binding protein 1)
- EIF4G1 (eukaryotic translation initiation factor 4 gamma 1)
- SGMS2 (sphingomyelin synthase 2)
- PIK3R3 (phosphoinositide-3-kinase regulatory subunit 3)
- PARD3B (par-3 family cell polarity regulator beta)
- DST (dystonin)

Decreased expression (100):
EPS8, MDM2, TMSB10, PTMA, GARS1, HSPA5, RPLP1, RPLP0, PLAC8, THSD4, RPL35A, VCL, HSP90B1, GDF15, SLC7A11, SLCO1B3, RBM25, GOLGA4, GFPT1, SMCHD1, SMC4, TXNRD1, IARS1, ASNS, MKI67,
PCDHB16, CALB1, PKP2, NUCKS1, YBX3, TBL1XR1, TRIM2, PDE4D, GCC2, TAF1D, TAS2R14, CENPF, KHDRBS1, TCF12, ANKRD11, THOC2, TOP2A, PTPN13, BTBD9, POU2F1, RPL13A, DIAPH3, RFX3, TPT1, TNFRSF10B,
EIF2S2, RPL5, P3H2, EREG, PTEN, PTPRG, RNF19A, RPS3, PPARG, HMGB2, DEK, PDIA3, CCPG1, PTPRK, VDAC1, FERMT1, NT5C2, RPL12, ZMYM2, RAD21, TTC3, LIN54, NF1, EIF4G3, MYO1D,
VPS37B, MON2, PNISR, CSTPP1, EGR1, RAD51B, MYL12B, MTHFD1L, ANLN, NCOR1, NFIA, RPL34, CDK19, ATF4, RIGI, ASCC3, CARS1, ARL6IP1, FOXO1, MATR3, NAP1L1, RNF145, PRSS3, RBPJ, SERPINE2
